Organism: Homo sapiens
Source: Harmonizome dataset Tahoe Therapeutics Tahoe 100M Perturbation Atlas
Set type: drug perturbation
Association: gene-drug perturbation associations by differential expression of gene following drug perturbation
Measurement: gene expression by RNA-seq

Increased expression (100):
SMAD3, FNDC3B, HIVEP2, ANKRD28, DYNC1H1, MIS18BP1, TRIO, PALM2AKAP2, CRIM1, SMYD3, ARHGEF12, FMNL2, RAD51B, NAV2, ABL2, HSPA8, SET, GOLGA4, NAP1L1, MSN, MYH9, NAMPT, ATP13A3, SETD5, EEF2,
HDAC9, CEP250, WWTR1, TAS2R14, YBX3, REV3L, RNF145, PABPC1, SPTAN1, YAP1, PRKCA, HNRNPA2B1, TOP2A, HSP90AA1, SRRM2, PTPN12, PRKDC, ITGA2, DSCAM, KMT2C, IGF2BP3, MED13, DIAPH1, GLS2, NFAT5,
HELZ, DIAPH3, PPP6R3, ZNF638, PNISR, ANXA1, RBM39, STK24, NUMA1, EXOC6B, SHB, IMMP2L, HSP90AB1, APLP2, NCOR2, WAC, SLC2A3, RUNX1, FNIP1, DDX5, ASAP2, MRE11, KDM4C, MARCHF4, NAV3,
AFDN, NSD2, LOC112694756, KMT2E, ZC3H12B, RALGAPA2, LAMA5, HP1BP3, ITGB5, NUP153, WWOX, SEC14L1, MAP4, STAT3, YTHDF3, TRA2A, SATB2, SLC6A6, KIF5B, TOP1, ERCC6L2, ABL1, GPRC5A, GIGYF2, MAP4K4

Decreased expression (100):
- TMSB10 (thymosin beta 10)
- HSPA5 (heat shock protein family A (Hsp70) member 5)
- PTMA (prothymosin alpha)
- HSP90B1 (heat shock protein 90 beta family member 1)
- VIM (vimentin)
- LDHA (lactate dehydrogenase A)
- TPT1 (tumor protein, translationally-controlled 1)
- SERPINE2 (serpin family E member 2)
- IGFBP3 (insulin like growth factor binding protein 3)
- AHNAK (AHNAK nucleoprotein)
- ERRFI1 (ERBB receptor feedback inhibitor 1)
- SLC25A37 (solute carrier family 25 member 37)
- PNRC1 (proline rich nuclear receptor coactivator 1)
- PLOD2 (procollagen-lysine,2-oxoglutarate 5-dioxygenase 2)
- CALM1 (calmodulin 1)
- TM4SF1 (transmembrane 4 L six family member 1)
- NDRG1 (N-myc downstream regulated 1)
- MTHFD1L (methylenetetrahydrofolate dehydrogenase (NADP+ dependent) 1 like)
- S100A10 (S100 calcium binding protein A10)
- IGF2 (insulin like growth factor 2)
- HMGA2 (high mobility group AT-hook 2)
- ZBTB20 (zinc finger and BTB domain containing 20)
- RPL31 (ribosomal protein L31)
- PHLDB2 (pleckstrin homology like domain family B member 2)
- GNAS (GNAS complex locus)
- CANX (calnexin)
- PGK1 (phosphoglycerate kinase 1)
- ARPC2 (actin related protein 2/3 complex subunit 2)
- RPLP1 (ribosomal protein lateral stalk subunit P1)
- ZMYND8 (zinc finger MYND-type containing 8)
- TPM4 (tropomyosin 4)
- PODXL (podocalyxin like)
- RAI14 (retinoic acid induced 14)
- ACTG1 (actin gamma 1)
- TMEM158 (transmembrane protein 158)
- GPC6 (glypican 6)
- ZC3HAV1 (zinc finger CCCH-type containing, antiviral 1)
- BMPR2 (bone morphogenetic protein receptor type 2)
- BZW1 (basic leucine zipper and W2 domains 1)
- ATM (ATM serine/threonine kinase)
- ARFGEF3 (ARFGEF family member 3)
- TIMP1 (TIMP metallopeptidase inhibitor 1)
- RPL35A (ribosomal protein L35a)
- RRBP1 (ribosome binding protein 1)
- CLINT1 (clathrin interactor 1)
- ZBTB1 (zinc finger and BTB domain containing 1)
- ENO2 (enolase 2)
- PMAIP1 (phorbol-12-myristate-13-acetate-induced protein 1)
- SPDYA (speedy/RINGO cell cycle regulator family member A)
- TAF15 (TATA-box binding protein associated factor 15)
- SERPINE1 (serpin family E member 1)
- EIF1 (eukaryotic translation initiation factor 1)
- IRF2BP2 (interferon regulatory factor 2 binding protein 2)
- ANXA4 (annexin A4)
- SDC4 (syndecan 4)
- MYO9A (myosin IXA)
- SOD2 (superoxide dismutase 2)
- KPNB1 (karyopherin subunit beta 1)
- PRSS23 (serine protease 23)
- SH3KBP1 (SH3 domain containing kinase binding protein 1)
- ACER3 (alkaline ceramidase 3)
- BTG1 (BTG anti-proliferation factor 1)
- SLC38A2 (solute carrier family 38 member 2)
- TMEM123 (transmembrane protein 123)
- MARCKS (myristoylated alanine rich protein kinase C substrate)
- FAM177A1 (family with sequence similarity 177 member A1)
- HNRNPK (heterogeneous nuclear ribonucleoprotein K)
- GNPDA1 (glucosamine-6-phosphate deaminase 1)
- ZBTB38 (zinc finger and BTB domain containing 38)
- GAPDH (glyceraldehyde-3-phosphate dehydrogenase)
- FTL (ferritin light chain)
- XPOT (exportin for tRNA)
- DNAJA1 (DnaJ heat shock protein family (Hsp40) member A1)
- MYOF (myoferlin)
- CCND1 (cyclin D1)
- BASP1 (brain abundant membrane attached signal protein 1)
- LMNA (lamin A/C)
- NPR2 (natriuretic peptide receptor 2)
- RBMS1 (RNA binding motif single stranded interacting protein 1)
- PURA (purine rich element binding protein A)
- AHNAK2 (AHNAK nucleoprotein 2)
- RPS8 (ribosomal protein S8)
- MAP3K2 (mitogen-activated protein kinase kinase kinase 2)
- CAVIN1 (caveolae associated protein 1)
- KCNMA1 (potassium calcium-activated channel subfamily M alpha 1)
- S100A6 (S100 calcium binding protein A6)
- RIGI (RNA sensor RIG-I)
- ARHGAP5 (Rho GTPase activating protein 5)
- ARMH4 (armadillo like helical domain containing 4)
- LGALS1 (galectin 1)
- PCED1B (PC-esterase domain containing 1B)
- TMEM263 (transmembrane protein 263)
- CD63 (CD63 molecule)
- ABTB2 (ankyrin repeat and BTB domain containing 2)
- IER3 (immediate early response 3)
- FBXO11 (F-box protein 11)
- COL5A1 (collagen type V alpha 1 chain)
- ASTN2 (astrotactin 2)
- CRBN (cereblon)
- IFI16 (interferon gamma inducible protein 16)

Gene set: Cysteamine (hydrochloride)_SW 1271
Cysteamine (hydrochloride) perturbation in SW 1271 cell line (Tahoe Therapeutics)
